Screen: Negative regulators of PD-L1 expression in the presence of IFNgamma in HMEC, Interferon gamma 10.0 ng/mL
Species: Homo sapiens
Database: BioGRID ORCS
Description: Hit genes are those whose KO results in high PD-L1 expression, suggesting the gene normally negatively regulates PD-L1 expression
Cells: HMEC (Mammary Epithelial Cell Line)
Setup: Cytokine exposure, 24 Hours, Interferon gamma 10.0 ng/mL
Phenotype: protein/peptide accumulation
Library: Tumor Suppressor Gene (TSG) targeted library (Elledge, 2022) (CRISPRn, knockout, Cas9)
Format: Pool, phenotype screen
Genes scored: 498
Analysis: MaGeCK
Hit criterion: Score.1 (MaGeCK Score) < 0.0016
Study: Oreskovic E (2022), PMID 35149558

Hits (25):
- IRF2 (interferon regulatory factor 2): MaGeCK Score 2.28e-17
- EP300 (EP300 lysine acetyltransferase): MaGeCK Score 1.28e-10
- STAG2 (STAG2 cohesin complex component): MaGeCK Score 9.98e-07
- ZNF319 (zinc finger protein 319): MaGeCK Score 1.13e-06
- AAMP (angio associated migratory cell protein): MaGeCK Score 1.32e-06
- SRSF1 (serine and arginine rich splicing factor 1): MaGeCK Score 2.23e-06
- NIPBL (NIPBL cohesin loading factor): MaGeCK Score 6.1e-06
- CTCF (CCCTC-binding factor): MaGeCK Score 1.13e-05
- ZFP36L2 (ZFP36 like 2 zinc finger CCCH-type): MaGeCK Score 1.22e-05
- RAD21 (RAD21 cohesin complex component): MaGeCK Score 1.75e-05
- SCAF8 (SR-related CTD associated factor 8): MaGeCK Score 1.78e-05
- SOX9 (SRY-box transcription factor 9): MaGeCK Score 5.43e-05
- CTNND1 (catenin delta 1): MaGeCK Score 7.17e-05
- BMPR2 (bone morphogenetic protein receptor type 2): MaGeCK Score 8.41e-05
- EIF3J (eukaryotic translation initiation factor 3 subunit J): MaGeCK Score 0.000378
- INTS13 (integrator complex subunit 13): MaGeCK Score 0.000652
- BRCC3 (BRCA1/BRCA2-containing complex subunit 3): MaGeCK Score 0.000662
- CDKN2A (cyclin dependent kinase inhibitor 2A): MaGeCK Score 0.000695
- SENP6 (SUMO specific peptidase 6): MaGeCK Score 0.000698
- RPL18 (ribosomal protein L18): MaGeCK Score 0.000708
- CHD8 (chromodomain helicase DNA binding protein 8): MaGeCK Score 0.000801
- EPHA2 (EPH receptor A2): MaGeCK Score 0.000918
- CDKN1A (cyclin dependent kinase inhibitor 1A): MaGeCK Score 0.00131
- MEDAG (mesenteric estrogen dependent adipogenesis): MaGeCK Score 0.00144
- IRF6 (interferon regulatory factor 6): MaGeCK Score 0.00159
